CPC007 A375 24H-carbazol-9-yl-p-tolyl-methanone-10.0
Homo sapiens, Enrichr library LINCS L1000 Chem Pert

Set type: genes differentially expressed after treatment with a drug or compound
Resource: https://clue.io/

Up-regulated or higher (111):
BAIAP2, UBQLN2, KDR, TRAM2, DR1, CCDC177, AQP1, ZNF512B, EI24, ADAMTS7, INTS9, JPT2, NABP1, NCK2, NUDT21, AOX1, DYSF, LDAH, ARL4A, CHMP4A, APOE, FAM174C, SLC27A3, PPP2R5D, C11orf71,
PNP, ABI2, SLC26A1, CAP2, CCL25, CXCR5, CYP2A7, ERO1A, RAD9A, NR1H2, MACROH2A1, CYLD, CCND2, COPS8, AURKA, TBC1D1, ARL8B, CNOT4, INKA2, HNRNPAB, SZRD1, CAPN10, COPS7B, ZRSR2, H2BC4,
P4HA2, BTF3P11, COPZ2, DCAF11, PRPF18, KLHL9, PTK2B, DDB2, RECK, RAD50, RRAGA, UBE2C, C1orf116, OLFML2B, ZZEF1, TAF1A, CARMIL1, ASAP2, MTERF3, CHD8, CDH3, PRDM5, CUL4B, ARHGAP35, AKR1B1,
TCERG1, ALDH7A1, NCR1, CDC27, ELF5, CREB3L1, PGRMC1, ODR4, ARPC2, ASPN, UTP14A, ARFGAP1, EXOSC4, TOR1AIP1, MARS1, TSKU, YME1L1, DLGAP2, ARMC1, BCL7C, CEP104, EZH2, AMDHD2, GJB3, RASL12,
ABCA6, ATP5F1D, NPM1, CD44, ABCA5, FSD1, AP3S2, FOXC2, CALU, WASHC3, IGHM

Down-regulated or lower (72):
ABCD1, ACTB, ADAM5, ADCY2, ADM, ADSS2, AHNAK, ALPG, APIP, ARTN, ATP5MG, BBS4, BET1, BRIX1, CD6, CDC16, CEACAM5, CEP135, CES3, CGREF1, CHL1, CNTNAP1, COL10A1, CPNE6, CSNK2A1,
CSPG4, CYLD, CYP1A1, DCAF8, DCK, DEGS1, DENR, DLD, DUSP3, DYNC2LI1, EBP, EGFR, EID1, FMO2, GALR3, GAPDH, GCAT, GFI1B, GPER1, GREM1, H2AC8, HAX1, HBB, HIF1AN, KPLCE,
LAGE3, LSR, MAN2B1, MYL9, MYO1F, NENF, NPRL3, NREP, PEBP1, PHC1, PIP4K2B, PPIG, PPP1R15A, PPP2R5A, PRKCI, PSME2, RADX, RPL23AP7, RUVBL1, STAT5B, SZRD1, WASF3
